CPC004 VCAP 24H-skf 96365 hydrochloride-10.0
Homo sapiens, Enrichr library LINCS L1000 Chem Pert

Set type: genes differentially expressed after treatment with a drug or compound
Resource: https://clue.io/

Up-regulated or higher (42):
APAF1, APMAP, APOE, ARHGDIB, ASB1, ASGR2, ATP2B1, ATP5MJ, CAPRIN1, CD47, CD84, CDC14B, CDH18, CDKL5, CHIC2, CIC, CLDN9, COL5A1, DEGS1, EGFR, EIF4G1, ELMO1, ERVMER34-1, FERMT2, FUBP1,
GAPDH, GFI1B, GPATCH3, GPR25, GRK3, GUCA2B, H2AC8, HGF, HLA-DRA, HROB, OXCT1, PSME2, STAT5B, ZNF783, ZNF79, ZNHIT2, ZNHIT6

Down-regulated or lower (5):
ART3, AVEN, DSP, GAPDH, NR0B2
